Gene set: CPC002 VCAP 6H-felamidin-10.0
Species: Homo sapiens
Database: Enrichr library LINCS L1000 Chem Pert
Set type: genes differentially expressed after treatment with a drug or compound
Resource: https://clue.io/

Up-regulated or higher (25):
- AAGAB (alpha and gamma adaptin binding protein)
- ADRA1A (adrenoceptor alpha 1A)
- AHCYL2 (adenosylhomocysteinase like 2)
- ARHGAP28 (Rho GTPase activating protein 28)
- ASB4 (ankyrin repeat and SOCS box containing 4)
- ATRAID (all-trans retinoic acid induced differentiation factor)
- BAZ2A (bromodomain adjacent to zinc finger domain 2A)
- CCKAR (cholecystokinin A receptor)
- CCKBR (cholecystokinin B receptor)
- CRBN (cereblon)
- DTNA (dystrobrevin alpha)
- DUSP7 (dual specificity phosphatase 7)
- FAM234B (family with sequence similarity 234 member B)
- GNL3L (G protein nucleolar 3 like)
- HAVCR1 (hepatitis A virus cellular receptor 1)
- IPO9 (importin 9)
- ITGBL1 (integrin subunit beta like 1)
- KIF3B (kinesin family member 3B)
- MDN1 (midasin AAA ATPase 1)
- PDLIM4 (PDZ and LIM domain 4)
- PLEKHH3 (pleckstrin homology, MyTH4 and FERM domain containing H3)
- PLIN3 (perilipin 3)
- RHOV (ras homolog family member V)
- SIGLEC8 (sialic acid binding Ig like lectin 8)
- SLC30A10 (solute carrier family 30 member 10)

Down-regulated or lower (23):
AKR1C1, ALX3, ANXA11, APOC4, ASF1A, ATF7IP, CASP6, CDC14B, CDK2, CROCC, EML3, ENPP1, FAM120A, FEZ2, FMO2, GGCX, HIVEP2, HNRNPH2, LYRM1, PGAP4, PRB1, RETREG2, TPD52L2
